Perhexiline
Homo sapiens, Enrichr library Proteomics Drug Atlas 2023

Set type: proteins whose abundance changes after treatment with a compound
Resource: https://www.nature.com/articles/s41587-022-01539-0

Up-regulated or higher (146):
- ABCA12 (ATP binding cassette subfamily A member 12)
- ABHD2 (abhydrolase domain containing 2, acylglycerol lipase)
- ACSS2 (acyl-CoA synthetase short chain family member 2)
- ACTN2 (actinin alpha 2)
- ADGRG1 (adhesion G protein-coupled receptor G1)
- AGPAT4 (1-acylglycerol-3-phosphate O-acyltransferase 4)
- ANGPTL4 (angiopoietin like 4)
- ANKRD22 (ankyrin repeat domain 22)
- APLP2 (amyloid beta precursor like protein 2)
- APOB (apolipoprotein B)
- APOE (apolipoprotein E)
- APP (amyloid beta precursor protein)
- AREG (amphiregulin)
- AZGP1 (alpha-2-glycoprotein 1, zinc-binding)
- B4GALT5 (beta-1,4-galactosyltransferase 5)
- BTBD3 (BTB domain containing 3)
- C1QTNF3 (C1q and TNF related 3)
- CCDC158 (coiled-coil domain containing 158)
- CCSER1 (coiled-coil serine rich protein 1)
- CDKN1B (cyclin dependent kinase inhibitor 1B)
- CDKN1C (cyclin dependent kinase inhibitor 1C)
- CEMIP (cell migration inducing hyaluronidase 1)
- CERS4 (ceramide synthase 4)
- CHKB (choline kinase beta)
- CLDND1 (claudin domain containing 1)
- CST6 (cystatin E/M)
- CTHRC1 (collagen triple helix repeat containing 1)
- CTSL (cathepsin L)
- CYP51A1 (cytochrome P450 family 51 subfamily A member 1)
- DEPTOR (DEP domain containing MTOR interacting protein)
- DHCR7 (7-dehydrocholesterol reductase)
- DNAH1 (dynein axonemal heavy chain 1)
- ELOVL6 (ELOVL fatty acid elongase 6)
- FAT1 (FAT atypical cadherin 1)
- FDFT1 (farnesyl-diphosphate farnesyltransferase 1)
- FGFBP1 (fibroblast growth factor binding protein 1)
- FGFR2 (fibroblast growth factor receptor 2)
- FOSB (FosB proto-oncogene, AP-1 transcription factor subunit)
- FTH1 (ferritin heavy chain 1)
- FTL (ferritin light chain)
- GINM1 (glycosylated integral membrane protein 1)
- GLRX (glutaredoxin)
- GPANK1 (G-patch domain and ankyrin repeats 1)
- GRN (granulin precursor)
- HAPLN3 (hyaluronan and proteoglycan link protein 3)
- HGFAC (HGF activator)
- HIPK2 (homeodomain interacting protein kinase 2)
- HMGCR (3-hydroxy-3-methylglutaryl-CoA reductase)
- HMGCS1 (3-hydroxy-3-methylglutaryl-CoA synthase 1)
- HMOX1 (heme oxygenase 1)
- HPCAL1 (hippocalcin like 1)
- HSPG2 (heparan sulfate proteoglycan 2)
- IDI1 (isopentenyl-diphosphate delta isomerase 1)
- IFNGR1 (interferon gamma receptor 1)
- IGFBP5 (insulin like growth factor binding protein 5)
- IL10RB (interleukin 10 receptor subunit beta)
- IL13RA1 (interleukin 13 receptor subunit alpha 1)
- IL6ST (interleukin 6 cytokine family signal transducer)
- INHBA (inhibin subunit beta A)
- INPP5J (inositol polyphosphate-5-phosphatase J)
- ITM2B (integral membrane protein 2B)
- ITM2C (integral membrane protein 2C)
- JAG1 (jagged canonical Notch ligand 1)
- KMT2C (lysine methyltransferase 2C)
- L1CAM (L1 cell adhesion molecule)
- LAMC2 (laminin subunit gamma 2)
- LAPTM4A (lysosomal protein transmembrane 4 alpha)
- LDLR (low density lipoprotein receptor)
- LRP10 (LDL receptor related protein 10)
- LSS (lanosterol synthase)
- MAP1LC3B2 (microtubule associated protein 1 light chain 3 beta 2)
- MCL1 (MCL1 apoptosis regulator, BCL2 family member)
- MCOLN3 (mucolipin TRP cation channel 3)
- MFAP3L (microfibril associated protein 3 like)
- MFGE8 (milk fat globule EGF and factor V/VIII domain containing)
- MMADHC (metabolism of cobalamin associated D)
- MSMO1 (methylsterol monooxygenase 1)
- NBR1 (NBR1 autophagy cargo receptor)
- NCKAP1L (NCK associated protein 1 like)
- NCOA4 (nuclear receptor coactivator 4)
- NDFIP1 (Nedd4 family interacting protein 1)
- NDFIP2 (Nedd4 family interacting protein 2)
- NEO1 (neogenin 1)
- NGFR (nerve growth factor receptor)
- NMRK1 (nicotinamide riboside kinase 1)
- NOTCH3 (notch receptor 3)
- NPDC1 (neural proliferation, differentiation and control 1)
- NR4A2 (nuclear receptor subfamily 4 group A member 2)
- OSMR (oncostatin M receptor)
- PAH (phenylalanine hydroxylase)
- PBXIP1 (PBX homeobox interacting protein 1)
- PCDH1 (protocadherin 1)
- PCMTD1 (protein-L-isoaspartate (D-aspartate) O-methyltransferase domain containing 1)
- PCSK9 (proprotein convertase subtilisin/kexin type 9)
- PDCD4 (programmed cell death 4)
- PIP (prolactin induced protein)
- POF1B (POF1B actin binding protein)
- PRELID1 (PRELI domain containing 1)
- PRELID3B (PRELI domain containing 3B)
- PRG4 (proteoglycan 4)
- PRXL2A (peroxiredoxin like 2A)
- PSAP (prosaposin)
- PSMC1 (proteasome 26S subunit, ATPase 1)
- RAMAC (RNA guanine-7 methyltransferase activating subunit)
- RBCK1 (RANBP2-type and C3HC4-type zinc finger containing 1)
- RNASET2 (ribonuclease T2)
- RNF130 (ring finger protein 130)
- RNF149 (ring finger protein 149)
- S100A14 (S100 calcium binding protein A14)
- SAXO6 (stabilizer of axonemal microtubules 6)
- SCD (stearoyl-CoA desaturase)
- SCNN1A (sodium channel epithelial 1 subunit alpha)
- SDR16C5 (short chain dehydrogenase/reductase family 16C member 5)
- SEMA3B (semaphorin 3B)
- SERINC5 (serine incorporator 5)
- SERPINB8 (serpin family B member 8)
- SERPINE1 (serpin family E member 1)
- SERPINI1 (serpin family I member 1)
- SLC30A1 (solute carrier family 30 member 1)
- SLC38A2 (solute carrier family 38 member 2)
- SLFN5 (schlafen family member 5)
- SPINT2 (serine peptidase inhibitor, Kunitz type 2)
- SPTBN5 (spectrin beta, non-erythrocytic 5)
- SQLE (squalene epoxidase)
- STARD4 (StAR related lipid transfer domain containing 4)
- STMN1 (stathmin 1)
- STX1A (syntaxin 1A)
- TANK (TRAF family member associated NFKB activator)
- TAX1BP1 (Tax1 binding protein 1)
- TGFB1I1 (transforming growth factor beta 1 induced transcript 1)
- TIMP1 (TIMP metallopeptidase inhibitor 1)
- TMBIM6 (transmembrane BAX inhibitor motif containing 6)
- TMEM128 (transmembrane protein 128)
- TMEM41B (transmembrane protein 41B)
- TNFRSF10B (TNF receptor superfamily member 10b)
- TNFRSF10D (TNF receptor superfamily member 10d)
- TNFRSF1A (TNF receptor superfamily member 1A)
- TNFRSF21 (TNF receptor superfamily member 21)
- TNFSF9 (TNF superfamily member 9)
- TRIM2 (tripartite motif containing 2)
- TSPAN3 (tetraspanin 3)
- UGCG (UDP-glucose ceramide glucosyltransferase)
- VGF (VGF nerve growth factor inducible)
- VMA12 (vacuolar ATPase assembly factor VMA12)
- ZG16B (zymogen granule protein 16B)
- ZNF33A (zinc finger protein 33A)

Down-regulated or lower (145):
ABHD5, ACAD10, ANKRD13D, ANTKMT, ARFRP1, ARL16, ARSK, ASAH1, ASB3, ASNSD1, ATG4A, B3GALNT1, BPTF, CALD1, CCDC90B, CCN1, CCNA2, CCNB1, CCNB2, CDC20, CHDH, CLN5, CLNS1A, CLPX, CNOT6,
COA4, COA5, COX15, CRADD, DCAF10, DET1, DKK1, DLEC1, DLGAP5, DPY19L2, F3, FAM133A, FANCE, GGH, GMCL2, GTF3C6, GTPBP8, IFITM3, ITGB1BP1, KCTD17, KIF20A, KNL1, KNSTRN, LRRC8B, LSM5,
LYRM1, MADD, MALSU1, MAST3, MIEF1, MIS18A, MKRN3, MRM2, MRPL23, MRPL3, MRPL39, MRPL41, MRPS18C, MRPS34, MTERF1, MTERF3, MTFP1, MTRF1L, NAAA, NDUFA3, NDUFA6, NDUFB11, NEIL3, NEK6, NET1,
NFE2L3, NMU, NSUN3, NUDT6, NUDT8, ODC1, OIP5, OSGIN1, PBK, PCOLCE2, PDSS1, PIF1, PIP5K1A, PKMYT1, PLIN2, PLK1, PLSCR1, PPT1, PRDM16, PSRC1, PTMA, PTTG1, RBFA, RNF41, RRM2,
RSAD1, RUSC1, RWDD1, SACK1D, SCARA3, SCO2, SDC1, SDF4, SDHAF3, SDHC, SGMS1, SHCBP1, SIAH1, SIVA1, SKP2, SLC12A8, SLC25A36, SLC30A9, SLC4A11, SMIM26, SMPD1, SP100, SPAG5, SPDL1, SSNA1,
TFDP2, TK1, TMEM11, TMEM70, TOMM22, TOMM7, TOP1MT, TOP2A, TRIM37, TSPAN14, UBE2S, UCK1, WWC2, YME1L1, ZDHHC3, ZNF543, ZNF658, ZNF711, ZNF721, ZSCAN29
